# Lucat1 Feedback Iav Hsv GSE145449 2

Organism: Homo sapiens
Source: Enrichr library RNAseq Automatic GEO Signatures Human
Set type: genes differentially expressed between conditions of a GEO RNA-seq study

Up-regulated or higher (250):
HEG1, SGPP2, AKIRIN2, LOC102724594, NAMPT, EIF1, SLC30A1, PCF11, GCLM, DUSP1, TBC1D7, SH3BP5, FCGR1BP, TMEM158, DENND5A, TRIM36, DRAM1, UBE2FP1, ING3, OSBPL8, PPP1R15A, KRT23, PRXL2C, ECE1, EMP1,
PELI1, RBM3, SERPINB9, ITGA6, RP5-1187M17.10, PNP, OTUD7B, BTG3, IDI1, PPIF, B3GNT5, ACVR2A, BCL7B, TSC22D2, TNFSF8, GEM, CA13, PMAIP1, KHDRBS3, RNF175, EMP3, SOD2, TMEM52B, MLF1, MSMO1,
SNX10, PPP4R3A, USP53, GNA13, PNPLA1, MARCKS, DUSP5, MCTP1, PSEN1, BRD2, CSRNP1, STX11, CPED1, ELL2, C9, HTRA4, LYN, NFKB2, TNFAIP6, CREBBP, GSTO2, HCAR2, BUD13P1, P2RX4, SMS,
TIPARP, ATF4, C3AR1, JUN, MAP2K3, RHOB, PTP4A1, FOSB, STARD4, B3GNT2, CLEC7A, STMN1, NFKBIZ, GCH1, LACC1, RND3, IL1B, DUSP16, BCL2A1, LAMA2, CLEC5A, CXCL5, IL7R, SCML1, TNIP3,
B4GALT5, ETS2, CCRL2, S100A4, DYNAP, CCL3L3, STX4, MAP3K8, ERN1, MPEG1, HIPK3, DRGX, SNTB1, GABPB1, SAV1, TEX14, HIVEP2, AEN, FRS2, PMP22, CPEB2, PHACTR1, IL6, NFAT5, CCNJ,
ULBP1, SERPINB2, LCP2, BANP, RELB, ME1, MFHAS1, RP11-443P15.2, HAVCR1, KITLG, KMO, GCNT4, SDC4, SELENOP, TATDN2P2, WTAP, LYZ, PLK2, ADORA2B, CDV3, VRK2, CYP51A1, ELOVL7, CCL3, PRKAG2,
C5AR1, EPC1, TNF, CLIC4, KLF6, MAT2A, S1PR3, ANKRD40, CCNL1, PTX3, P2RX1, CCL4, HTR7P1, ZBTB43, OLR1, TNC, CXCL8, KRT8P12, PALM2AKAP2, CH17-472G23.4, MAS1, TM4SF19-DYNLT2B, VCAN, TXNRD1, CD55,
SFPQ, IRAK2, ARC, TLK1, TANK, WSB1, TDP2, SNN, RIPK2, S100A8, SAMD4A, ACSL1, RILPL2, RASGEF1B, CCL7, UGCG, FAM76B, LDLR, JMJD1C, RYBP, GLRX, PPTC7, GPAT3, OTUD1, IER3,
RP11-297K7.1, MSC, ZC3H12C, IFITM10, RP1-76C18.1, LPIN1, SC5D, TRIM25, TNIP2, P2RX7, CYP1B1, DHCR7, RP11-309L24.4, CREM, EPC2, TLR2, GALNT4, PDE4DIP, MRNIP, HMGCS1, DPYSL3, CCL20, NRIP1, HIF1A, RNF144B,
MAP4K4, ZCCHC14, TMEM217, PTGER4, CCL4L2, SASH1, NR4A2, BRCA2, FCGR1A, MYADM, PXDC1, ELOC, RRN3P1, CLK1, FABP3, KYNU, ITGB8, MAP1LC3B, ATF3, CCL2, CHD2, SLC7A11, VSIG4, NFKB1, DDX43

Down-regulated or lower (250):
ATP6V0A2, SNAP47, DBP, TCTN3, PAGR1, ABHD10, PNPO, TSEN54, MGAT1, IRF3, STARD3, CARD9, ATP5MF-PTCD1, NLRX1, NUAK2, NAPRT, ST3GAL2, SUOX, PREB, TBC1D10A, TMC6, IL27RA, RPUSD3, TP53I13, AMACR,
PIK3R6, FBXL19, SIPA1, PARS2, TMEM177, CAMK1, GIT1, OGFOD2, ZNF253, RWDD2B, RNF113A, COX15, TMT1B, SMARCD2, MFSD12, HDHD5, TTLL12, PPP1R3B, NCKIPSD, PIH1D1, SPINT1, RASA4B, FAM156B, CUL7, APEX2,
HYOU1, RAB33A, PEX6, CD180, TTC23, CEBPA, SEPTIN8, THEMIS2, ZFTRAF1, SIGLEC10, AGFG2, LYL1, ACTR1B, IL21R, MDH1, TBC1D14, ZNF780B, MRPL2, FAM86DP, PHF23, NUDT16L1, RFXANK, GBA1LP, COQ9, MCM3,
UBL4A, FOXQ1, EHMT2, DCTPP1, RUSF1, ALDH1A2, ZNF737, NPR1, TIPE2, LZTS2, HDHD3, GIMAP1-GIMAP5, NPRL2, ATP13A2, HERC2P2, RPP25L, MPG, RHPN1, PPP1R3D, PTPA, GALE, DEF8, ZDHHC18, VARS2, PCCB,
TYSND1, CCDC22, FLT1, KCTD6, STYXL1, MYCL, AP3M2, OPRL1, GIMAP6, LOXL3, BIVM, USP20, POLRMT, FGD3, QSOX1, MIGA2, S1PR4, EFNB1, LMBR1L, PWWP2B, GFM2, ACADS, SLC25A11, NFE2, HHEX,
EXOSC5, MCM5, POLR1H, ABCC3, ZBTB7B, AGAP2, RPE, PTGES2, DOK1, MRPS26, RITA1, RASSF7, ALDH18A1, TRIP6, ETHE1, PDK4, ZSCAN26, ZNF692, RIMBP3B, CKLF-CMTM1, NUDT18, MARCHF1, NAB2, EOLA1, FAM78A,
SLC27A3, ABCF3, CDK5, TAB1, ESPNL, COPS7B, CMTM1, GALK1, TNFRSF1A, BAG4, SIGLEC7, OSGEPL1, UNC13D, MAOA, SLX9, DNASE1L3, CCDC51, MTMR4, LMAN2L, MAGEF1, TRIM65, HDDC3, CTB-50L17.10, ANKZF1, RELL2,
TRABD, TARS2, RGS19, RABEPK, ABHD8, TMEM101, VPS33B, LIMD2, SNRPA, CBX6, AMPD2, AP2A1, ABHD16A, POLD1, FAM13A, IRF2BP2, ADORA3, KATNB1, NAGPA, VIPAS39, CKLF, CNOT8, PLEKHA8, TTC9C, LRRC8D,
FLI1, FUT7, SKP2, DNTTIP1, RCSD1, MEN1, XKR8, GRK2, AARS2, PLA2G4A, PYCARD, MAP3K11, PPP1R16A, SLC16A3, PIK3R2, ST6GALNAC4, TRIM68, CASP2, ISCA2, TMEM102, SLC25A29, GUCA1A, CCL22, PEX11B, FCHO1,
ZNF248, HK3, VGLL4, RGS14, UNC45A, LRRC61, ISY1-RAB43, SINHCAF, TUBG1, ADISSP, BMF, PDIA4, AP1S1, CHPF, MKS1, OXER1, ACVR1B, PITPNM1, CORO1A, RNF166, BORCS6, SOWAHD, DNAJC12, DEF6, NDUFV1

Study: GSE145449
